Gene list: CPC006 RMUGS 6H-BRD-K59962020-10.0
Species: Homo sapiens
Database: Enrichr library LINCS L1000 Chem Pert
Set type: genes differentially expressed after treatment with a drug or compound
Resource: https://clue.io/

Up-regulated or higher (32):
- GNS (glucosamine (N-acetyl)-6-sulfatase)
- SMNDC1 (survival motor neuron domain containing 1)
- CROCC (ciliary rootlet coiled-coil, rootletin)
- ARID4B (AT-rich interaction domain 4B)
- GOLT1B (golgi transport 1B)
- APOE (apolipoprotein E)
- SKIC2 (SKI2 subunit of superkiller complex)
- GTF3A (general transcription factor IIIA)
- HMOX1 (heme oxygenase 1)
- BATF (basic leucine zipper ATF-like transcription factor)
- ADAMTS7 (ADAM metallopeptidase with thrombospondin type 1 motif 7)
- AMDHD2 (amidohydrolase domain containing 2)
- KCNK5 (potassium two pore domain channel subfamily K member 5)
- OXSR1 (oxidative stress responsive kinase 1)
- UBQLN2 (ubiquilin 2)
- CACNG5 (calcium voltage-gated channel auxiliary subunit gamma 5)
- ADH5 (alcohol dehydrogenase 5 (class III), chi polypeptide)
- COPS7B (COP9 signalosome subunit 7B)
- ATP2B2 (ATPase plasma membrane Ca2+ transporting 2)
- INF2 (inverted formin 2)
- CACNG4 (calcium voltage-gated channel auxiliary subunit gamma 4)
- AQP1 (aquaporin 1 (Colton blood group))
- CREB1 (cAMP responsive element binding protein 1)
- SMYD3 (SET and MYND domain containing 3)
- PPFIBP1 (PPFIB scaffold protein 1)
- CALU (calumenin)
- BNIP3 (BCL2 interacting protein 3)
- GMFB (glia maturation factor beta)
- NR0B2 (nuclear receptor subfamily 0 group B member 2)
- JPT2 (Jupiter microtubule associated homolog 2)
- ATP2C1 (ATPase secretory pathway Ca2+ transporting 1)
- ARID5B (AT-rich interaction domain 5B)

Down-regulated or lower (41):
- BCL7A (BAF chromatin remodeling complex subunit BCL7A)
- ERG28 (ergosterol biosynthesis 28 homolog)
- ZYX (zyxin)
- ZSCAN16 (zinc finger and SCAN domain containing 16)
- RUVBL1 (RuvB like AAA ATPase 1)
- CHL1 (cell adhesion molecule L1 like)
- CEBPE (CCAAT enhancer binding protein epsilon)
- PCLAF (PCNA clamp associated factor)
- AHCYL2 (adenosylhomocysteinase like 2)
- SGF29 (SAGA complex associated factor 29)
- ATF4 (activating transcription factor 4)
- NR4A2 (nuclear receptor subfamily 4 group A member 2)
- COCH (cochlin)
- F11R (F11 receptor)
- FUBP1 (far upstream element binding protein 1)
- COLGALT2 (collagen beta(1-O)galactosyltransferase 2)
- BABAM2 (BRISC and BRCA1 A complex member 2)
- SUGCT (succinyl-CoA:glutarate-CoA transferase)
- C2orf68 (chromosome 2 open reading frame 68)
- ZNF862 (zinc finger protein 862)
- ZNF839 (zinc finger protein 839)
- CCHCR1 (coiled-coil alpha-helical rod protein 1)
- ZSCAN12 (zinc finger and SCAN domain containing 12)
- ZNF821 (zinc finger protein 821)
- GPRASP3 (G protein-coupled receptor associated sorting protein family member 3)
- ATXN7L1 (ataxin 7 like 1)
- BCL6 (BCL6 transcription repressor)
- CCR3 (C-C motif chemokine receptor 3)
- DDX19A (DEAD-box helicase 19A)
- PPP1R12B (protein phosphatase 1 regulatory subunit 12B)
- RAB11FIP2 (RAB11 family interacting protein 2)
- IGFBP1 (insulin like growth factor binding protein 1)
- IKBKE (inhibitor of nuclear factor kappa B kinase subunit epsilon)
- PTMA (prothymosin alpha)
- ZZEF1 (zinc finger ZZ-type and EF-hand domain containing 1)
- ATP6V0E1 (ATPase H+ transporting V0 subunit e1)
- LINC00588 (long independently transcribed non-coding RNA 588)
- AAGAB (alpha and gamma adaptin binding protein)
- ZPBP (zona pellucida binding protein)
- CALCRL (calcitonin receptor like receptor)
- RSRP1 (arginine and serine rich protein 1)
